Organism: Homo sapiens
Source: Enrichr library LINCS L1000 Chem Pert
Set type: genes differentially expressed after treatment with a drug or compound
Resource: https://clue.io/

Up-regulated or higher (67):
- PKLR (pyruvate kinase L/R)
- ASRGL1 (asparaginase and isoaspartyl peptidase 1)
- ERLIN1 (ER lipid raft associated 1)
- CASP1 (caspase 1)
- ARHGAP28 (Rho GTPase activating protein 28)
- CDHR1 (cadherin related family member 1)
- AMT (aminomethyltransferase)
- DERA (deoxyribose-phosphate aldolase)
- LOXL1 (lysyl oxidase like 1)
- BSPRY (B-box and SPRY domain containing)
- CHRDL1 (chordin like 1)
- RFPL2 (ret finger protein like 2)
- MYLK (myosin light chain kinase)
- ZNF586 (zinc finger protein 586)
- LAP3 (leucine aminopeptidase 3)
- AMZ2 (archaelysin family metallopeptidase 2)
- DBH (dopamine beta-hydroxylase)
- CRISP1 (cysteine rich secretory protein 1)
- KCNK1 (potassium two pore domain channel subfamily K member 1)
- PLXNA1 (plexin A1)
- GNB5 (G protein subunit beta 5)
- HOMER2 (homer scaffold protein 2)
- RBM15B (RNA binding motif protein 15B)
- UBE3B (ubiquitin protein ligase E3B)
- ALDOB (aldolase, fructose-bisphosphate B)
- AASS (aminoadipate-semialdehyde synthase)
- PPP1R17 (protein phosphatase 1 regulatory subunit 17)
- KLHL21 (kelch like family member 21)
- NOTCH1 (notch receptor 1)
- NALF2 (NALCN channel auxiliary factor 2)
- ABCD3 (ATP binding cassette subfamily D member 3)
- CNMD (chondromodulin)
- CYLD (CYLD lysine 63 deubiquitinase)
- MBNL1 (muscleblind like splicing regulator 1)
- REG1CP (regenerating family member 1 gamma, pseudogene)
- CACNA1I (calcium voltage-gated channel subunit alpha1 I)
- RIMS2 (regulating synaptic membrane exocytosis 2)
- DICER1 (dicer 1, ribonuclease III)
- IL13RA1 (interleukin 13 receptor subunit alpha 1)
- GJB1 (gap junction protein beta 1)
- OGFOD2 (2-oxoglutarate and iron dependent oxygenase domain containing 2)
- AK2 (adenylate kinase 2)
- CDK16 (cyclin dependent kinase 16)
- ADH5 (alcohol dehydrogenase 5 (class III), chi polypeptide)
- ABCA4 (ATP binding cassette subfamily A member 4)
- TLCD3A (TLC domain containing 3A)
- DDX49 (DEAD-box helicase 49)
- EGFR (epidermal growth factor receptor)
- RPL18 (ribosomal protein L18)
- SLC27A3 (solute carrier family 27 member 3)
- HINT1 (histidine triad nucleotide binding protein 1)
- HNF4G (hepatocyte nuclear factor 4 gamma)
- PLXDC1 (plexin domain containing 1)
- ABL1 (ABL proto-oncogene 1, non-receptor tyrosine kinase)
- ADCY2 (adenylate cyclase 2)
- HSPH1 (heat shock protein family H (Hsp110) member 1)
- MELK (maternal embryonic leucine zipper kinase)
- CA12 (carbonic anhydrase 12)
- HSP90B1 (heat shock protein 90 beta family member 1)
- SYNGR3 (synaptogyrin 3)
- APOE (apolipoprotein E)
- IFI44L (interferon induced protein 44 like)
- SORBS3 (sorbin and SH3 domain containing 3)
- POU5F1P4 (POU class 5 homeobox 1 pseudogene 4)
- CBFA2T2 (CBFA2/RUNX1 partner transcriptional co-repressor 2)
- PTK2B (protein tyrosine kinase 2 beta)
- CEP97 (centrosomal protein 97)

Down-regulated or lower (43):
ACAT2 ACOX1 ADRA1A AGPAT1 BMAL1 CACNB2 CAD CASP10 CCDC144A CD164 CD84 CHN2 CNOT7 COPB2 CTSD CTSE DUSP7 ETF1 EYA2 GUF1 HESX1 ID4 IL6ST KAZALD1 KCNJ13
KIAA0319L KLHDC8A LHCGR LOC440434 MOG OGT P2RY13 PGM5 PKIG PLCB3 PLS1 PPP1CA RBPMS SMNDC1 STK39 TANC2 WASHC3 ZNF451

Gene set: CPC014 VCAP 6H-t5323840-10.0
